Organism: Homo sapiens
Source: Enrichr library Old CMAP
Set type: genes differentially expressed after treatment with a drug or compound
Resource: http://www.broadinstitute.org/cmap/

Up-regulated or higher (100):
GNAI2 IFIT2 ZNF460 MT1X AKAP11 AEN TMEM8B THOP1 LOC100287927 PRELP TNKS FXYD7 SUPT7L GRIP2 DST ITGA6 QTRT1 B3GNT4 TSPYL2 SLC24A3 PRB1 TTC39A POLM CD44 LOC100287076
POLA2 CDH15 NRP2 CYP2D6 MTARC1 RHAG FAM114A2 VENTX MT1HL1 TRPC1 DPEP1 SIRPA BICD1 MMP11 GAGE3 MT1H NMNAT2 TOP3B NNAT SMCO4 CPNE7 DSCAM B3GALT4 SFTPB WDR48
LOC91316 GDF11 TNFRSF9 USF2 ADM2 FASTKD4 FARP1 GPR153 BACE1 STARD5 RIMS2 DIXDC1 TMEM80 MT2A EPHB1 PFKFB4 ERN2 CYTH4 MYOC SOAT1 GPR107 IDH3G NAA80 PADI1 CD207
RNF185 ATP12A BCL2L14 HSPB7 N4BP1 MYO1F DVL2 FKBP6 AAMDC PPIL2 PSG7 GAB2 MAPT PI4K2A CAMK2A PLXNB1 ADAM22 TMEM161A GSK3A EML2 LIG3 BLVRA RBM5 MT1F TMEM176A

Down-regulated or lower (100):
ONECUT2 PHOX2A CA11 FAM153A POMT1 STAC CCL16 BBC3 SLC25A28 PGGHG LILRA6 ARHGEF10L DYRK4 STX1A LRRC61 FBXO3 ELOVL4 DNASE1L3 CCNP TCHH CDK3 LINC00574 PRR7 RIN2 HMX1
TNS4 AKR1B1 TREML2 CFAP69 CHST12 AMN FGL1 MARK1 DHX8 TCP11 P2RX5 SOX21 SEMA6B LOC100133109 ACOX3 STIM1 CCDC7 CLCN5 AQP8 PCOTH ANKRD55 RAD54L PLEKHA1 CDC42SE1 LOC92973
TULP1 TSHZ2 EMID1 BDH1 H2AC18 NOL6 CD79A GNG13 CRB1 CFAP45 SH2D2A PLEKHO1 TNFRSF13B EPCIP CD3D BCAS1 TRAF1 FXYD6 EXOC6B FTCD ASCL3 JOSD1 F3 KIF20B TRAC
LGALS9 CHRM4 ZNF408 C19orf73 FLNC TRMT2A STAB2 TGFBRAP1 BATF3 NPPA LMO3 UNC93B1 PTPRT DECR2 CBL DDX46 PUS7L SPOCK1 NFKBIL1 CYP2B7P DRP2 CEP131 FCN3 MXRA5 ALPK1

Gene list: copper sulfate-500
